Set: Roxadustat_SW 1271
Species: Homo sapiens
Database: Harmonizome dataset Tahoe Therapeutics Tahoe 100M Perturbation Atlas
Description: Roxadustat perturbation in SW 1271 cell line (Tahoe Therapeutics)
Set type: drug perturbation
Association: gene-drug perturbation associations by differential expression of gene following drug perturbation
Measurement: gene expression by RNA-seq

Increased expression (100):
FNDC3B, LDHA, PTMA, HNRNPA2B1, TRIO, AHNAK, HOOK2, DSCAM, ATP13A3, BASP1, YWHAZ, LRRFIP1, TMSB10, RBM39, HILPDA, WAC, IGFBP3, MYH9, CAPRIN2, SMYD3, UBE2E2, YBX3, ECT2, ENO1, MBNL1,
ERRFI1, RPL4, PPP6R3, CANX, UBE2E1, HSP90AB1, SLC2A3, FXR1, IMMP2L, DYNC1H1, CTNNA1, TAF1D, NPM1, TAS2R14, NUP58, PICALM, TBL1XR1, DERA, CNOT2, CD44, SEMA4B, BNIP3L, MAP4, MACF1, FMNL2,
PDE8A, ATXN2L, PGK1, FLNB, HSPA5, ITCH, GPRC5A, DNER, ABL1, RSRC1, WSB1, DTNA, RAD51B, RABGEF1, CFH, NGLY1, PCBP2, SH3KBP1, PKM, ATXN1, CALR, RPS17, JMJD1C, SEC24A, SPAG9,
MAP3K20, IGF2BP3, CHD1, EIF4A2, ESYT2, ITGA2, ZFAND3, CKAP5, ERO1A, CBL, PUM2, TGFBR1, USP3, PAFAH1B1, ERC2, ANKRD11, PHF21A, BIRC2, MTHFD1L, HELZ, LCORL, SEPTIN10, AKAP13, ZNF638, RLF

Decreased expression (100):
- GAPDH (glyceraldehyde-3-phosphate dehydrogenase)
- RPLP1 (ribosomal protein lateral stalk subunit P1)
- RPLP2 (ribosomal protein lateral stalk subunit P2)
- NSRP1 (nuclear speckle splicing regulatory protein 1)
- FTL (ferritin light chain)
- ASPH (aspartate beta-hydroxylase)
- RAPGEF6 (Rap guanine nucleotide exchange factor 6)
- IGF2R (insulin like growth factor 2 receptor)
- SOS1 (SOS Ras/Rac guanine nucleotide exchange factor 1)
- ERCC6L2 (ERCC excision repair 6 like 2)
- CFDP1 (chromatin remodeling protein CFDP1)
- IFIH1 (interferon induced with helicase C domain 1)
- EIF1 (eukaryotic translation initiation factor 1)
- RPL23 (ribosomal protein L23)
- OSMR (oncostatin M receptor)
- SETD5 (SET domain containing 5)
- OLA1 (Obg like ATPase 1)
- IGF2 (insulin like growth factor 2)
- ZFP36L1 (ZFP36 like 1 zinc finger CCCH-type)
- ARL15 (ARF like GTPase 15)
- FN1 (fibronectin 1)
- RPL35A (ribosomal protein L35a)
- TCF12 (transcription factor 12)
- TUBB (tubulin beta class I)
- GIGYF2 (GRB10 interacting GYF protein 2)
- RASAL2 (RAS protein activator like 2)
- PRKD3 (protein kinase D3)
- RPL12 (ribosomal protein L12)
- ITGAV (integrin subunit alpha V)
- TUT4 (terminal uridylyl transferase 4)
- UGGT2 (UDP-glucose glycoprotein glucosyltransferase 2)
- ARHGAP5 (Rho GTPase activating protein 5)
- ZNF609 (zinc finger protein 609)
- DYNLRB1 (dynein light chain roadblock-type 1)
- BCL2L1 (BCL2 like 1)
- CEP350 (centrosomal protein 350)
- GPHN (gephyrin)
- NUCB2 (nucleobindin 2)
- EFCAB11 (EF-hand calcium binding domain 11)
- NF1 (neurofibromin 1)
- RPS13 (ribosomal protein S13)
- RHOBTB3 (Rho related BTB domain containing 3)
- MPP2 (MAGUK p55 scaffold protein 2)
- EGFR (epidermal growth factor receptor)
- AKAP9 (A-kinase anchoring protein 9)
- GLCCI1 (glucocorticoid induced 1)
- RPL36A (ribosomal protein L36a)
- SSH2 (slingshot protein phosphatase 2)
- SCD (stearoyl-CoA desaturase)
- SMARCE1 (SWI/SNF related BAF chromatin remodeling complex subunit E1)
- RPL38 (ribosomal protein L38)
- SIPA1L1 (signal induced proliferation associated 1 like 1)
- XRCC4 (X-ray repair cross complementing 4)
- CAMK2D (calcium/calmodulin dependent protein kinase II delta)
- DDX56 (DEAD-box helicase 56)
- TCERG1 (transcription elongation regulator 1)
- RAD54B (RAD54 homolog B)
- HOMER2 (homer scaffold protein 2)
- AVL9 (AVL9 cell migration associated)
- RAB28 (RAB28, member RAS oncogene family)
- RAP1B (RAP1B, member of RAS oncogene family)
- BICD1 (BICD cargo adaptor 1)
- PHF20 (PHD finger protein 20)
- TIMP1 (TIMP metallopeptidase inhibitor 1)
- MAP1LC3B (microtubule associated protein 1 light chain 3 beta)
- ETV1 (ETS variant transcription factor 1)
- PMP22 (peripheral myelin protein 22)
- DDX46 (DEAD-box helicase 46)
- FUS (FUS DNA/RNA binding protein)
- ZBTB20 (zinc finger and BTB domain containing 20)
- TOMM7 (translocase of outer mitochondrial membrane 7)
- PHIP (PHIP subunit of CUL4-Ring ligase complex)
- SRP54 (signal recognition particle 54)
- PIBF1 (progesterone immunomodulatory binding factor 1)
- IFI6 (interferon alpha inducible protein 6)
- GALK2 (galactokinase 2)
- EIF2S2 (eukaryotic translation initiation factor 2 subunit beta)
- NAP1L1 (nucleosome assembly protein 1 like 1)
- TUBB4B (tubulin beta 4B class IVb)
- GAN (gigaxonin)
- STC1 (stanniocalcin 1)
- GUK1 (guanylate kinase 1)
- VMP1 (vacuole membrane protein 1)
- ZFAND5 (zinc finger AN1-type containing 5)
- GARS1 (glycyl-tRNA synthetase 1)
- NDRG1 (N-myc downstream regulated 1)
- PTPN14 (protein tyrosine phosphatase non-receptor type 14)
- JUN (Jun proto-oncogene, AP-1 transcription factor subunit)
- PDIA3 (protein disulfide isomerase family A member 3)
- DCAF7 (DDB1 and CUL4 associated factor 7)
- CDC42EP3 (CDC42 effector protein 3)
- TES (testin LIM domain protein)
- SYTL2 (synaptotagmin like 2)
- EIF2AK2 (eukaryotic translation initiation factor 2 alpha kinase 2)
- RAB33B (RAB33B, member RAS oncogene family)
- ZCCHC7 (zinc finger CCHC-type containing 7)
- TSG101 (tumor susceptibility 101)
- ATP1A4 (ATPase Na+/K+ transporting subunit alpha 4)
- NAPG (NSF attachment protein gamma)
- SCMH1 (Scm polycomb group protein homolog 1)
